Downstream Yap Examined Yap2-5Sa GSE121194 1
Mus musculus, Enrichr library RNAseq Automatic GEO Signatures Mouse

Study: GSE121194
Set type: genes differentially expressed between conditions of a GEO RNA-seq study

Up-regulated or higher (250):
Aadac, Abcc3, Abhd3, Acox3, Acsbg1, Acsl5, Adam8, Adtrp, Ahr, Akna, Akr1b8, Apol7c, Aqp3, Arhgap30, Arhgdib, Avpr1a, Awat2, B2m, B4galnt1, B4galt5, BC100530, Bcl2l13, Birc3, Ca12, Calm4,
Ccl27a, Ccl9, Cd244a, Cd24a, Cd274, Cd300ld3, Cd300ld4, Cd53, Cd6, Cd74, Cdk6, Ces2g, Ces4a, Chl1, Ckmt1, Clca3a2, Cma1, Coro1a, Cotl1, Coxfa4l2, Cpne2, Creg1, Csf1r, Csf2rb, Csf2rb2,
Csta1, Ctsk, Ctss, Cxadr, Cxcl16, Cxcr2, Cyb5b, Cybb, Cyp2b10, Cyp4f39, Cyth4, Degs1, Degs2, Dennd1c, Dhcr24, Dhrs7, Dio2, Dock10, Dock2, Dusp1, Elovl4, Elovl6, Elovl7, Emb, Eng,
Entpd1, Epsti1, Fam162a, Far2, Fcgr2b, Fgd3, Fgfbp1, Fgr, Flt3, Fxyd5, Ggct, Ggh, Glrx, GM10715, GM10717, GM10718, GM10719, GM10720, GM10721, GM10722, GM10800, GM10801, GM11168, GM17535, GM21738,
Gm5414, Gm6189, Gpr160, Gsdmc, Gsto1, Gvin4, H2-Aa, H2-D1, H2-Eb1, Hacd2, Hdc, Hsd17b7, Ifi202b, Ifitm2, Ifitm3, Il13ra1, Il16, Il17re, Il33, Il36a, Il36b, Il4ra, Inpp5d, Iqgap2, Irf1,
Itgax, Itgb2, Jak2, Klk9, Krt14, Krt16, Krt4, Krt6b, Laptm5, Lce3b, Lce3c, Lce3d, Lce3e, Lce3f, Lcp2, Ldah, Litaf, Lpcat3, Lpo, Lrrc1, Lrrc25, Lrrc9, Lyn, Hgf, Mmp11,
Mmp3, Mmp9, Mpeg1, Mrc1, Ms4a6c, Ms4a6d, Ms4a7, Msmo1, Msr1, Nav3, Ncf1, Nckap1l, Nfkbid, Ngf, Nrros, Oas1f, Paqr7, Pde8a, Pex3, Pf4, Pglyrp3, Pglyrp4, Pik3cd, Pik3cg, Pla2g4d,
Pla2g4e, Plcg2, Plek, Plekho2, Plin2, Plxna4, Psat1, Psmb8, Ptges, Ptpn6, Ptprc, Pxmp4, Rarres2, Rasgrp1, Rbm47, Rdh11, Rdh12, Rnasel, RP24-560O24.2, Rps13-ps1, S100a11, Samhd1, Samsn1, Sdr42e1, Secisbp2l,
Selplg, Sla, Serpina3n, Serpinb6c, Sirpb1b, Slc15a2, Slc15a3, Slc16a1, Slc27a4, Slc2a1, Slc35f5, Slc39a1, Slfn2, Sned1, Soat1, Acat2, Spi1, Spink7, Sprr1b, Sprr2a1, Sprr2a2, Sprr2g, Sptssa, Stap2, Stat1,
Stfa3, Tap2, Tcf23, Teddm3, Thbs1, Themis2, Timp1, Tm6sf1, Tmem109, Tmem125, Tmem45a, Tmem45b, Tmprss4, Lcp1, Trex1, Trex2, Twf1, Tyro3, Tyrobp, Ubash3b, Ugt1a1, Urah, Vav1, Wfdc17, Zfp217

Down-regulated or lower (250):
Vma12, Zbed4, Rgs16, Cited4, Atp2c2, Dcun1d2, Abhd13, Jmy, Txnrd1, Ctnnb1, Prkca, Gadd45a, Paqr8, Ormdl1, Gas2l3, Ccn2, Nt5e, Krtap10-26, Gprin3, Usp54, Mdn1, H2bc4, Hecw2, Them4, Chn2,
Fzd1, Sp6, Ppp2cb, Mitf, Pmel, Nckap5, Csrp1, Specc1l, Cldn4, Slc30a4, Prag1, Zfand6, Gm20696, Rai14, Whrn, Ptger4, Eprs1, Prdx2, Tpd52l1, Krtap12-21, Csnk1g3, Gm18303, Gria2, Notch1, Csdc2,
Duxbl1, Dnajb13, Trim40, Dusp14, St14, Krt8, Pik3r3, Robo1, Tyrp1, Rock2, Cacna2d3, Tm4sf1, Atr, Tex10, Tuba1a, Ntf5, Tbx4, Fgf22, Rprd1a, Flrt2, Adh6b, Neto2, Gucy2c, Eogt, Nppc,
Magi1, Bcas1, Slc3a2, Psd3, Slc24a4, Prickle1, Pclo, Minpp1, Gpsm2, Morn4, Eif2s3x, Gm14188, Eri1, Mt1, Hspa14, Bicdl2, Adgra3, Rhov, Krtap12-22, Oplah, Il11ra2, AIM1, Rnf41, Wdr47, Braf,
Clu, Galnt14, Snai3, Cdc42ep3, Ephb3, Dbndd2, Slc4a1, Krt12, Afdn, Ptgds, Sack1g, Cep76, Nhs, Rnf34, Myo5a, Mycn, Ttll7, Tecpr2, Fzd3, Slc13a5, Pcdh7, Syt4, Gpx2, Foxn1, Btaf1,
Bmp6, Tmtc1, Csnk1e, Mapre3, Gm5849, Kcnk2, Slc7a1, Il1f10, Cux1, Dct, Sgk3, Mgst3, Arhgap39, Lurap1l, Hspb8, Foxo3, 6430571L13Rik, Krtap12-20, Cbs, Azin1, Mt4, Cth, Rnf39, Dnai4, Lypd6b,
Pawr, Scai, H2bc12, Tpgs2, Gm14137, Tyr, Wnt10b, Dzip3, Gng4, Rab3ip, Zdhhc21, Rnf222, Cald1, Dapl1, Vangl2, Hemk1, Elf5, Pithd1, Mab21l4, Slc45a2, Upk1b, Msi1, Map3k5, Repin1, Bpgm,
Klhl25, Fam135a, Eif2b5, AI661453, Engase, Lmo7, Slc1a4, Tasor2, Atp12a, Slc7a8, Pla2g2e, Lpin3, Pxylp1, Emp1, Timp3, Fam107b, Ace2, Ift57, Plod2, Eif3d, Trps1, Cd99l2, Stox2, Eif2b2, Plcxd2,
Ppp1r13b, Clk3, Hspa2, Chmp4c, Slc20a2, Ablim3, Dmpk, Trpv3, Slc1a3, Adamts20, Mettl6, Lrrc20, Glb1l2, Krtap10-23, Nav2, R3hcc1, Gask1b, Abtb2, Banp, Id3, Nipal3, Nxn, Atp6v0d2, H2ac13, Usp38,
Fem1b, Pdzd8, Cxcl14, Mtfr1, Magi3, H2bc13, Me2, Thbs4, Gcat, Arhgef28, Btg3, Pgm2l1, Smad6, Eif2b3, Sesn3, Trim59, Fyn, Fabp9, Fat1, Enpp1, Serpinb11, Zfp46, Cps1, Trim2, Slco5a1
